Organism: Homo sapiens
Source: Harmonizome dataset Tahoe Therapeutics Tahoe 100M Perturbation Atlas
Set type: drug perturbation
Association: gene-drug perturbation associations by differential expression of gene following drug perturbation
Measurement: gene expression by RNA-seq

Increased expression (100):
COL6A3, ERRFI1, FAM13A, NAMPT, GAPDH, AKAP9, ZC3HAV1, TRIO, PLOD2, RABGEF1, NRXN3, HSP90B1, EGFR, IGFBP3, ERO1A, ARRDC3, NDRG1, P4HA1, WSB1, AKAP12, SEC24A, HIP1, COG5, UGCG, PRKRIP1,
GOLGA4, SPTBN1, RAB1A, CANX, LOXL2, P4HB, ATP13A3, PDIA6, OGA, PTPN12, HELZ, MEF2A, PTPN14, FTH1, ANKRD11, MATR3, NCOR1, ITGAV, SHB, ELL2, KLF7, CTNND1, SPAG9, HNRNPC, AHNAK,
SETD5, ARB2A, LIMS1, MYCBP2, SRP54, SEC24D, CUL3, UBA6, SND1, RND3, ANXA5, CD44, RAB2A, TPM3, MYOF, HSP90AB1, CAPZA1, SEPTIN2, MT2A, RBM39, TFPI, MKLN1, HSPA5, GBE1, ASAP1,
FNIP1, SF3B1, WDR41, BPTF, C1D, KDM3A, P4HA2, DYNC1LI2, ZNF207, PRELID2, KCNMA1, PDIA3, AVL9, COPB1, HYCC1, BHLHE40, ATP2C1, NBAS, ADM, RAB10, PIBF1, MBD5, BRAF, FNDC3A, ZNF654

Decreased expression (100):
COL1A1, SPARC, TIMP3, COL6A1, COL1A2, TMSB10, TGFBI, HMGA2, CYP1B1, PDE4D, PSD3, IL6, POTEF, ACTG1, FN1, CALR, LDHA, TNS3, LOX, CXCL8, TNNC1, FBN1, TUBB, H3-3B, MAML2,
HLA-B, HMGB1, DKK3, IRF2BP2, TPT1, EXT1, ITGA3, TUBA1B, RPLP1, BASP1, COL5A2, NUCKS1, BSG, PALLD, TPX2, TMBIM6, PTMA, B2M, SERPINE2, RAB7A, NCOA7, EFHD2, CST3, GCC2, MAP1B,
CCND1, CCNI, ZFHX3, SLC7A11, LPP, NACA, RIGI, VDAC1, PSMA7, ROS1, TANK, BBX, RPL28, S100A6, MMP2, FTL, PABPC1, YY1, LGALS1, FUS, RPS11, TNRC6B, SLC8A1, HSP90AA1, PLEKHA5,
DDX50, ARL6IP1, ERGIC2, CENPE, MIMS1, TMSB4X, BTN3A3, RPL34, SLC25A36, FRS2, TFDP2, IQGAP1, GOLIM4, IFI16, GUK1, SLC25A3, SEMA3A, RSPRY1, KLF10, EGR1, CWC27, PBRM1, RPL7, RPS14, NABP1

Gene list: Pyridoxine_SW 1088
Pyridoxine perturbation in SW 1088 cell line (Tahoe Therapeutics)
